Organism: Homo sapiens
Source: Harmonizome dataset CMAP Signatures of Differentially Expressed Genes for Small Molecules
Set type: small molecule perturbation
Association: gene-small molecule associations by differential expression of gene following small molecule perturbation
Measurement: gene expression by microarray

Increased expression (98):
- SLC24A1 (solute carrier family 24 member 1)
- HCRTR1 (hypocretin receptor 1)
- LAD1 (ladinin 1)
- ICA1 (islet cell autoantigen 1)
- IQCE (IQ motif containing E)
- OASL (2'-5'-oligoadenylate synthetase like)
- ASIC4 (acid sensing ion channel subunit family member 4)
- DLX2 (distal-less homeobox 2)
- TSKU (tsukushi, small leucine rich proteoglycan)
- EFEMP2 (EGF-like fibulin extracellular matrix protein 2)
- RASGRP2 (RAS guanyl releasing protein 2)
- CDK13 (cyclin dependent kinase 13)
- TTC9 (tetratricopeptide repeat domain 9)
- PPP2R1B (protein phosphatase 2 scaffold subunit Abeta)
- TNFSF9 (TNF superfamily member 9)
- KDM4B (lysine demethylase 4B)
- PTGIR (prostaglandin I2 receptor)
- GP2 (glycoprotein 2)
- KLK7 (kallikrein related peptidase 7)
- SS18 (SS18 subunit of BAF chromatin remodeling complex)
- CAMK4 (calcium/calmodulin dependent protein kinase IV)
- CCL21 (C-C motif chemokine ligand 21)
- H2AX (H2A.X variant histone)
- MYOF (myoferlin)
- STAG3L4 (STAG3 cohesin complex component like 4 (pseudogene))
- IFT70A (intraflagellar transport 70A)
- SIGLEC9 (sialic acid binding Ig like lectin 9)
- KHDRBS3 (KH RNA binding domain containing, signal transduction associated 3)
- CHST5 (carbohydrate sulfotransferase 5)
- MED25 (mediator complex subunit 25)
- IBA57 (iron-sulfur cluster assembly factor IBA57)
- EFNA3 (ephrin A3)
- GLRX3 (glutaredoxin 3)
- GVINP1 (GTPase, very large interferon inducible pseudogene 1)
- AFF4 (ALF transcription elongation factor 4)
- MAP4K1 (mitogen-activated protein kinase kinase kinase kinase 1)
- FZR1 (fizzy and cell division cycle 20 related 1)
- NDE1 (nudE neurodevelopment protein 1)
- SLC35F6 (solute carrier family 35 member F6)
- ADCY2 (adenylate cyclase 2)
- NDST1 (N-deacetylase and N-sulfotransferase 1)
- RAB2A (RAB2A, member RAS oncogene family)
- ITGB3 (integrin subunit beta 3)
- LIMK2 (LIM domain kinase 2)
- SCLY (selenocysteine lyase)
- ATXN2L (ataxin 2 like)
- CNNM4 (cyclin and CBS domain divalent metal cation transport mediator 4)
- EMX1 (empty spiracles homeobox 1)
- PHC1 (polyhomeotic homolog 1)
- MICALL1 (MICAL like 1)
- RNF17 (ring finger protein 17)
- GLE1 (GLE1 RNA export mediator)
- MRPS18C (mitochondrial ribosomal protein S18C)
- JAG1 (jagged canonical Notch ligand 1)
- TRPC3 (transient receptor potential cation channel subfamily C member 3)
- SLC15A3 (solute carrier family 15 member 3)
- INPP5J (inositol polyphosphate-5-phosphatase J)
- RPRM (reprimo, TP53 dependent G2 arrest mediator homolog)
- DNPEP (aspartyl aminopeptidase)
- CYP2A6 (cytochrome P450 family 2 subfamily A member 6)
- L3MBTL1 (L3MBTL histone methyl-lysine binding protein 1)
- CDHR2 (cadherin related family member 2)
- SRC (SRC proto-oncogene, non-receptor tyrosine kinase)
- HNMT (histamine N-methyltransferase)
- ARTN (artemin)
- H2AC16 (H2A clustered histone 16)
- CYP2C9 (cytochrome P450 family 2 subfamily C member 9)
- PI4K2A (phosphatidylinositol 4-kinase type 2 alpha)
- EMC3 (ER membrane protein complex subunit 3)
- HMHB1 (histocompatibility minor HB-1)
- HGD (homogentisate 1,2-dioxygenase)
- PODNL1 (podocan like 1)
- FOXO1 (forkhead box O1)
- PLAAT2 (phospholipase A and acyltransferase 2)
- MDM2 (MDM2 proto-oncogene)
- PLK4 (polo like kinase 4)
- TNS4 (tensin 4)
- HYAL3 (hyaluronidase 3)
- SLC1A2 (solute carrier family 1 member 2)
- SFRP5 (secreted frizzled related protein 5)
- IDI2-AS1 (IDI2 antisense RNA 1)
- SLC7A8 (solute carrier family 7 member 8)
- PEX16 (peroxisomal biogenesis factor 16)
- EDNRA (endothelin receptor type A)
- MAOA (monoamine oxidase A)
- ZNF34 (zinc finger protein 34)
- KMT2A (lysine methyltransferase 2A)
- SCARA3 (scavenger receptor class A member 3)
- ZNF93 (zinc finger protein 93)
- PIN1P1 (peptidylprolyl cis/trans isomerase, NIMA-interacting 1 pseudogene 1)
- ZNF646 (zinc finger protein 646)
- RUNX1 (RUNX family transcription factor 1)
- KIF13B (kinesin family member 13B)
- CCDC28B (coiled-coil domain containing 28B)
- NOP16 (NOP16 nucleolar protein)
- CRYAB (crystallin alpha B)
- CLSTN2 (calsyntenin 2)
- GNG11 (G protein subunit gamma 11)

Decreased expression (100):
ACP3 AGO4 AHDC1 ARHGAP10 ATP8B2 AXIN1 AZI2 B3GNT1 BAHD1 CAPN1 CAPN15 CD1D CDADC1 CDK6 CEP72 CIDEC CNN2 CORO7 CSF1R CWF19L1 DCTN4 DIP2A DPY19L2P2 ECM1 ELAC1
EML4 ERAP2 ERCC5 ETAA1 F3 FAAP24 FAM53B FANCC FHL3 FXN GMEB1 GNA13 GPATCH3 GPR22 GPR27 HAMP HAUS6 HNRNPA3P1 HOPX HYAL2 IL1RAPL2 ITGB7 KCTD20 KCTD3 KIF3B
L2HGDH LRP3 MACO1 MANEA MBIP METRN METTL2B MINAR1 MINDY1 MTRF1 NFE2L3 NOCT NPFFR1 NPIPB3 NTSR1 NUBPL OTUD3 PGPEP1 POLE PRRG1 PTPN9 PYCR3 RAB3A RNPEPL1 RPL23AP32
SAMD9 SIRAL2 SLC22A14 SLC67A1 SMPD2 SPON2 STARD8 STXBP1 TEC THBS4 THEM6 TMEM267 TMOD3 TOM1 TRAPPC13 TTBK2 TTC33 TUBGCP5 USP27X ZBTB10 ZHX2 ZNF16 ZNF571 ZNF747 ZNF813

Gene list: telenzepine-2388
